Gene list: AB-63-UX23_0.01uM
Species: Homo sapiens
Database: Harmonizome dataset NIBR DRUG-seq U2OS MoA Box Gene Expression Profiles
Description: Dose=0.01uM, 1-(5-Isoquinolinesulfonyl)-2-Methylpiperazine (Novartis, 3542)
Link: https://pubchem.ncbi.nlm.nih.gov/compound/3542
Set type: drug perturbation
Association: gene-drug perturbation associations by differential expression of gene following drug perturbation
Measurement: gene expression by RNA-seq

Increased expression (38):
MYH7, MYL12B, GPX4, ROMO1, LGALS3BP, COX8A, HSD17B10, THOC6, SF3B5, CALU, EIF5AL1, BSG, NDUFB7, TRAP1, SNRPB, LGALS1, PLEC, RPL37A, KEAP1, RPS15, BLVRB, SSR4, FLYWCH2, POLR2E, TBCB,
PAXX, CLVS1, SEC61A1, C12orf57, CAVIN1, ATOX1, RPL37, SNRPA, RPS5, COX5B, RPLP2, CCNI, LSM7

Decreased expression (4):
- KANK2 (KN motif and ankyrin repeat domains 2)
- TMSB4X (thymosin beta 4 X-linked)
- DERA (deoxyribose-phosphate aldolase)
- CUTA (cutA divalent cation tolerance homolog)
